Organism: Homo sapiens
Source: CM4AI KOLF21J CRISPRi Gene Perturbation Atlas, Harmonizome

Up-regulated genes (239):
M1AP MAGED4 CD9 NAIF1 ACE TYR ATP5F1E C2orf66 SCN3A RBM4 RAB20 H1-5 ZNF75A SLC13A5 ZMYND15 GGN ZBED6 OTUD7A PCDHB11 MRPL14 PCSK1 RGS17 DYNC1LI2 CCR8 LRRC38
GOLPH3L WFDC13 PRSS57 RPS6KC1 FUT6 LY9 FRK MGAM HAS1 LRRC31 GLT1D1 GSTM2 TCP10L FAM9C PHGDH ACAD11 MOGAT3 MEIS2 CMKLR1 NLRP3 ARMC12 SPDYE12 GIPC3 TIPRL HSD11B2
TCEAL2 KIF12 AKR1A1 NIP7 ENPP2 RPL34 SIRPG WAS GAPDH MS4A5 HJV PTPN22 COPZ2 TICAM2 EMB CLUL1 ABCB1 HRH1 WNT16 SH2D3A ARL5C CDC20B PDCL3 SAMD5 LOX
PCDHA8 GAD1 CD180 PRB4 PTGS2 SH2D6 P3H2 TXNDC17 ADPRHL1 PRR18 FNDC1 CDC50A ALOXE3 CD6 C22orf23 SPACA5 RASGRF1 EVI2A TMEM88 TMEM204 ABCG8 THSD1 PHF24 CST7 NOTCH2NLR
LTA4H TBX20 EBF3 HSD3B7 ACAP3 C20orf202 FRMPD2 MYH6 TBC1D3B COX8C SPSB2 FGF5 TAS2R19 ZBTB3 CLEC4G WNT9B ZPBP RNF227 NDUFA10 PIWIL1 HES5 SELENOP PROX2 CARNS1 DNMBP
OVOL3 F10 LRRC46 ATP5IF1 PPP1R3A HIGD1B VAX2 SMCO3 CARD18 ADAM2 PRDM16 CNGA1 PRELP MS4A6E FPR1 CAPN6 KCNIP3 OR13A1 ZNF487 NUBP1 ZNF396 CCDC116 WFDC11 TLE6 CFHR3
SLC25A20 VMO1 C1orf202 CHRNA10 TMBIM4 SH3GLB2 QRFP BTN1A1 GRIN2C SNRPA1 FIBIN CCDC9B ANKRD7 TMEM63A FOXH1 BRICD5 SERBP1 DHRS2 RIOK1 CABP5 RPS27A GABRA3 SCNN1D RSPH10B CXCL14
SYT5 LRRC3 AGTR1 MEIOSIN SPINK14 JAML SPATA32 UCN ANTKMT ASCL3 AOC2 MRC1 F2 SMTNL1 ERP27 MYOM2 IRF5 CLCN1 SMPD1 KRTAP13-4 EIF4E1B KLHL35 GDPD3 CCR9 TAF10
FCGR3B HMX2 GARIN6 PCDHGA4 S100A9 COBL ANKRD34A SCNN1G CRIP2 PCDHB10 FMO2 TP63 ANKRA2 SMPDL3A SLC2A5 PRSS21 CFAP126 CHAD IDI2 PSPH MROH9 DIRAS3 SNTN OSTN FETUB
FCMR CPZ CAPS RGS9 LMO1 NFE2 OVOL1 LDLRAD2 SEPTIN14 SHOX KCNJ1 CATSPER3 EFCAB3 DEFB131B

Silenced gene: RABEPK
